Organism: Homo sapiens
Source: DSigDB
Evidence: expression signature from Connectivity Map microarrays

Down in HL60 cells (1):
- CTH (cystathionine gamma-lyase)

Up in HL60 cells (22):
- ADD3 (adducin 3)
- ANXA1 (annexin A1)
- ARL4C (ARF like GTPase 4C)
- CALHM2 (calcium homeostasis modulator family member 2)
- CD38 (CD38 molecule)
- CTSB (cathepsin B)
- FTH1 (ferritin heavy chain 1)
- FTH1P5 (ferritin heavy chain 1 pseudogene 5)
- GALC (galactosylceramidase)
- GAS7 (growth arrest specific 7)
- GPR183 (G protein-coupled receptor 183)
- IL10RA (interleukin 10 receptor subunit alpha)
- INAVA (innate immunity activator)
- KYNU (kynureninase)
- PECAM1 (platelet and endothelial cell adhesion molecule 1)
- PLSCR1 (phospholipid scramblase 1)
- SAT1 (spermidine/spermine N1-acetyltransferase 1)
- SDC2 (syndecan 2)
- SEL1L3 (SEL1L family member 3)
- THBS1 (thrombospondin 1)
- TIMP1 (TIMP metallopeptidase inhibitor 1)
- TRAF3IP3 (TRAF3 interacting protein 3)

Down in PC3 cells (7):
- ADRB2 (adrenoceptor beta 2)
- AMIGO2 (adhesion molecule with Ig like domain 2)
- CCN1 (cellular communication network factor 1)
- CCN2 (cellular communication network factor 2)
- GBX2 (gastrulation brain homeobox 2)
- GPRC5B (G protein-coupled receptor class C group 5 member B)
- SERPINE1 (serpin family E member 1)

Up in PC3 cells (25):
S100P CXCL2 ISG20 CSGALNACT1 IL11 PTHLH AKAP12 EPAS1 GPRC5A SERPINB5 IL33R DUSP1 CD55 SMOX MAP7 CTH SLC7A5 BCL2A1 TM4SF1 STC1 PITPNC1 AQP3 DMBT1 PTGES SERPIND1

Compound: salbutamol
